Gene set: Pritelivir
Species: Homo sapiens
Database: Enrichr library LINCS L1000 Chem Pert Consensus Sigs
Set type: genes differentially expressed after treatment with a drug or compound
Resource: https://maayanlab.cloud/sigcom-lincs/#/Download

Up-regulated or higher (244):
LARP4 CST6 TTC39A ARHGAP29 KRT23 PHTF2 PTP4A3 CYP26B1 LPCAT1 NOTCH2 CBX5 CDC7 PVALB BICC1 SLC2A6 ZW10 SLC38A1 GPX3 EIF5A AOX1 OAS3 SCGB2A2 STK10 NFASC PRDX2
EXOSC10 NPTX2 AEBP1 TUBB2B RRM2 IFIT1 ESPL1 SLC24A3 KCNK3 NPIPB3 PFKP CTBP2 CCL2 SCGB1D2 FGFR1 KIF5B CP CGA PCP4 ELAC2 TMEM176A TAF9 NELL2 TRIM9 ITIH5
ANXA3 RET KIF18B UCHL3 MELK APBB2 RARRES2 CCDC86 HTATSF1 MTF2 WWC3 MOCOS NVL CXCL14 ANKS1A DCLK1 CDC25A IGF2BP3 MFSD12 LGALS3BP FKBP4 PLEKHM1 COL10A1 FBXO21 PCNA
PTS KANK1 ZNF562 DNAJA3 CDKN2A FGL2 DLD CALML5 TMEM176B ARG2 DHFR ASS1 THBS2 ZBTB20 STUB1 KRT7 ADO UCHL5 POLR3K BICD2 MAF EIF4G1 RUFY3 HOXB6 ATP8B1
LAMB1 HTR3A TENT4A CALCB POLR1B ENOPH1 KIF2A TRIM14 MTCL1 IRAK1 SCUBE2 EHD3 CADM1 HYOU1 LIMA1 FBXW12 FEN1 AURKB SCG5 KRT18 UCP2 NNMT NOX4 APOD BEX1
TRIO HOXC10 THY1 LSM5 MTUS1 EGFL6 THAP11 NOLC1 PLA2G12A CD36 MFAP4 DHDDS PPP1R1A GABRE PKP2 LAMP5 ANGPTL4 CX3CR1 MX1 ZNF160 CLGN PIEZO2 SLC20A1 AIMP2 LY6E
VTCN1 GTSE1 TASOR2 CALCA ECHDC3 PDE10A ADGRL2 SOBP NOTCH2NLA MCAM SRPK2 CPE PLEKHA5 L1CAM ZNF721 DPT GINS1 TFAP2C ANK2 ACSL1 BTBD3 HOXC6 CLCC1 SPON2 RBM34
NUAK1 CHGB GNAL SLC16A6 PDGFRL TNFRSF21 COL16A1 HSPB8 PEG10 DEGS1 TULP3 HSPA1A RGS5 CILP TBL1X SHMT1 EPCAM PLXNC1 SDF2L1 DNAJC12 AZGP1 HOMER2 LIMCH1 ZHX2 TMPRSS3
PTEN NUP210 SPP1 FUT1 PLAAT3 HAUS2 DDX23 PAPSS2 FZD10 CCNB1 MMP2 GAL MEOX1 FMO1 SRM SCAF4 TACC2 DPAGT1 RTN2 DMXL2 PUS7 ZNF611 TIMM9 TMCC1 TIMELESS
CNDP2 BHMT2 MXRA5 EEF1A2 ATAD2 KIF14 LRP8 MRPL19 GAB2 RTN1 SCGN SPDL1 PRR11 MBP SCAF11 NAV2 NIT1 NOP56 TOP2A

Down-regulated or lower (242):
ABCG2, ABHD4, ACLY, ADH1C, ADPRM, AK4, AKR1A1, AKR1C3, ALCAM, ALDH1A1, ALDH5A1, ANG, ANXA1, APOBEC3G, AQP4, ATF3, ATP5MC2, ATP8A1, BAALC, BDH2, CAMK2N1, CAPG, CASP10, CAV1, CCK,
CCN2, CCNB1IP1, CD34, CD48, CD52, CD59, CDC42EP3, CDKN1A, CEP70, CHI3L1, CHMP1B, CHPT1, CKB, CLCA1, CLCN3, CLIC1, CORO1A, CRYL1, CSGALNACT1, CTSE, CXCL2, CXCL3, CXCL8, CYBRD1, CYFIP1,
DAD1, DAXX, DDAH2, DDOST, DIPK1A, DOK5, DRC9, DUSP2, DUSP22, ECM1, EFCAB14, EFHD1, EFNB2, EIF3F, EIF3L, ELL2, EMP1, EMP3, EMX2, ENPP2, ERGIC3, ETHE1, FAM171A1, FCGRT, FEZ1,
FGFR3, FGFR4, FMO5, FOSB, FOXG1, FSCN1, FTH1, FUCA1, FXR1, GABRP, GADD45A, GADD45B, GALC, GALNT12, GAPDH, GAS6, GNG7, GPA33, GSTP1, GSTZ1, GYPC, HLA-B, HPGD, ID1, ID3,
IER5, IFITM1, IFITM2, IFITM3, IGBP1, IL1A, IL2RG, IRF6, ITGA6, ITGB4, JAM2, JCHAIN, JUNB, KCNN4, KCTD5, KIFAP3, KLF10, KLF2, KLF9, KRT5, LAMP3, LGALS1, LITAF, LMO4, LTA4H,
LTBP1, LTF, LY75, LY96, MAFF, MAGEH1, MAMLD1, MARCKSL1, MDFIC, MED6, MEF2C, MGST3, MLF1, MMP12, MOXD1, MRPL40, MS4A1, MT1F, MT1G, MTA1, NOP53, NPC2, NPY, NR2E1, NRGN,
NT5E, NUPR1, OLFM4, OXA1L, PABPC4, PADI2, PAMR1, PBXIP1, PDE4B, PDGFC, PDLIM4, PDP1, PIP5K1B, PLBD1, PLCD1, PLEKHF2, PLPP3, PNRC1, PPP1R15A, PPP1R3C, PRMT1, PROM1, PRPS2, PRSS21, PTX3,
RAB13, RASGRP1, RGCC, RHOC, RNASE1, RNH1, RPL29, RPL35, RPL35A, RPL36, RPS5, RRAS, RSL24D1, S100A9, SAT1, SCGB1A1, SCRG1, SEC14L2, SELENOW, SELL, SERF2, SERINC3, SERPINB6, SESN1, SGPP1,
SH3BGRL, SIRT3, SLC14A1, SLC15A2, SLC1A1, SLC25A14, SLC44A4, SLC7A11, SMAGP, SNCA, SNRPD2, SRC, SST, ST6GAL1, STOM, TAF10, TCEAL1, TGFB1, TKTL1, TLK1, TM4SF1, TMEM14B, TMEM38B, TMEM47, TMPRSS2,
TMSB15A, TNFAIP3, TNFSF10, TNIP1, TSC22D3, TSPAN6, TSPAN7, TSPO, TXNIP, UBE2E1, VEGFA, VILL, VSNL1, WIF1, WNT5B, YPEL5, ZFP36L2
